PRPF39
Homo sapiens, Harmonizome dataset CM4AI KOLF21J CRISPRi Gene Perturbation Atlas

pre-mRNA processing factor 39.  (NCBI Entrez Gene Database, 55015)

Set type: gene perturbation
Association: gene-gene perturbation associations by differential expression of gene A following perturbation of gene B
Measurement: gene expression by RNA-seq

Increased expression (345):
RAI1, CALCA, TRHDE, RNF122, E2F2, GRIK3, MYO18B, MMP19, GRID1, ZSWIM1, CPA6, ZNF174, PRX, NPR1, B4GALT7, PGAP3, BACE1, PIGO, PIGQ, RGS14, SIAE, PCSK1, GPR157, KAT2B, PCSK9,
ANKMY1, OR52A1, LIAT1, NHLH2, CCDC163, PCDHGA12, GPR21, FBLN5, TRIM72, ZNF799, SLC2A14, PANO1, ZSCAN20, SNAP25, SSTR2, EFNA1, SOX10, USP27X, RIMBP2, TRPC6, IQCC, COLGALT2, NME8, CMYA5, SLC16A8,
CYP4B1, DPYD, GPR78, SPOCD1, SMCO2, KCNMB1, IL2RB, ZNF157, MMP21, ATAD3C, CIART, EPHB3, PGBD2, SLC10A4, VCX, DPYSL4, SPN, C2orf78, DCHS2, CFAP58, LRRC63, LRRC66, NALCN, WDR5B, GMFG,
TMEM79, LCN10, ARID5A, ARRDC1, RGPD8, RGPD4, OXCT2, MCOLN3, RAMP1, NPIPA2, TECTA, LOC107985101, SMTNL2, BHLHE41, MAP6D1, ZBTB22, ALKBH6, SERBP1, SPDYE17, SEMA3G, SEMA3B, MIA, GON7, RSPH14, TFEB,
RNF212B, ABCC11, ELOVL2, SPICP3, C17orf114, TMT1B, NPIPA6, C1orf202, H2AC4, ARMH2, TAFA1, CARMIL3, HJV, POGLUT2, LINS1, ELFN1, BEND5, ZNF571, DMBX1, LDHAL6A, CARD14, CDH9, JAG2, BNIPL, GPR162,
ANGPT4, EPAS1, SLC46A3, DEDD, RSPH6A, DHDH, TTC21A, PCDHB6, PLXDC1, SLC6A9, NR1H4, ACTA1, IRF5, PCDHB12, TFPT, PTPRN, PRB2, ERAS, TSSK3, SBK2, ELF4, SLC6A18, SOX7, PDE6C, PARP9,
PKP3, TMEM221, FAM53A, TTBK1, TMEM74B, PCDHGB1, DACT3, NPPA, MATN1, SEMG1, PLSCR2, VIL1, SLFNL1, SIT1, EFCAB8, BMX, DOC2B, KRT19, ABCA12, ENDOD1, TRIM23, SLA, CELA2B, ZNF470, TSPAN10,
ALDH1L1, PLA2G4B, KCTD16, NBPF8, EFCAB5, HSD17B13, HCRT, RRH, SPMIP2, ZNF750, PCDH19, ANKS4B, MUC4, TEAD3, SMIM17, CTXN2, EPHA2, CRYBA4, TAPBPL, IRGM, MAMLD1, RPGRIP1, NCR1, C6orf163, TCTN2,
TIGD3, WDR47, CAMK2A, SCX, SDR42E2, ADAM7, TNNI3K, ARG1, CDH18, HSD11B1, CCNA1, KCNK15, CNGB1, FLNC, SGMS2, HFE, TTC22, VMO1, KCNJ13, ANGPTL4, ANGPTL7, VPS37D, MFNG, DMRTC1, MT1M,
KCNH4, GEMIN4, COL5A1, SPATA18, MSANTD1, KCNJ10, DLEC1, NPAS2, SFN, PEX11B, POTEJ, FITM2, ZNF487, HIGD1C, RUMY1, SLC7A7, ADAP2, CFD, GALNTL6, VWC2L, ATL2, CACNG6, VPREB3, TIMP4, HHIPL1,
TYR, FXYD3, INSL6, CINP, MITF, DDX60L, LRRC4, AP1M1, ZNF316, PEX26, CALHM6, ZDHHC23, STAM2, ANKH, URB1, APOBEC3D, STAMBP, DPM2, CRK, MACIR, POM121C, MORC4, CRYZ, ATP5PO, ITSN2,
MAT2A, ATMIN, PTPN14, NFATC2IP, SLC25A11, C15orf40, THOC2, MTHFD1L, SATB1, NFU1, MIB2, RASGRP2, ZFP64, LEMD3, ERG, SLC25A32, STARD9, GTSE1, ZNF567, GTF2B, DNAJC11, RRS1, BLTP3A, CLASP1, PTPRS,
CAAP1, ETS1, ZC3H4, TMEM132A, CDK18, ABCB6, DHFR, RFPL2, C6orf47, WBP2NL, PHKG1, MROH6, MBLAC2, ACSL6, OGN, HERC6, GALK2, EYA4, CHMP7, MUC12, GJB7, DNAJC8, OSBPL3, TPP2, ACBD5,
ABCF1, CREB5, RAB24, SCUBE2, SNX32, SEC14L6, FAHD2A, LENG9, IL20RA, EME2, SLC1A2, SYNE1, SPATC1, FMO3, DSTN, ABCC1, TTK, CPNE8, MRPL30, ZNF395

Decreased expression (235):
AGAP4, P3H1, SLC25A29, PBX2, GPR137B, FAM174B, TRMT13, INPPL1, GNG2, OSBPL6, CPOX, TNFRSF10A, CROT, AAMDC, ENTR1, RP9, TIMP2, PDLIM4, STX12, NOVA2, IDH3G, WHAMM, FBXO3, WDR55, SLC43A2,
TSPAN15, ERCC6, RNASEH2A, ZNF18, TC2N, ABCB8, ASTN1, ADAMTS3, N4BP3, SLC25A16, TRIM65, UNK, EPHX3, CCDC191, ITPKB, PDIK1L, RHOB, SLC12A5, WLS, KCNJ14, VEGFC, ICOSLG, TCF15, TKFC, MISO1,
PM20D1, VIPR2, DPYS, NPL, CLN5, PNLDC1, ZNF768, SRXN1, ASAH2B, TRPC3, ZNF28, SLC43A1, MMP2, PLPP6, SPACA6, ZNF7, MECOM, PRRG2, HLA-DOA, FANK1, SEPTIN4, LRRC17, NOX4, ODAD4, LRRN2,
CDH7, TMEM35A, FJX1, ARHGEF5, IKBKG, CFAP69, EPS8L2, TBC1D25, DDIT4L, PITPNM1, MATCAP1, PRNP, LHFPL1, MANEA, FAAH, HS3ST2, TRABD2A, IFFO2, RINL, ENPP2, CALCRL, ACTMAP, LIG3, TIMM21, BACH1,
DNAJC17, NEK7, BMPER, TUBGCP4, CDS2, ZSCAN5A, CYLD, TVP23A, GM2A, CPNE1, SMARCB1, DGCR6L, P4HA2, TSKU, C19orf81, WARS2, SLC9A8, HEXIM2, PPP1R3F, DDX6, PTPRN2, SARS2, ZNF836, NEFL, SPPL2B,
USP42, RNF14, SDHAF1, PIP5K1C, ESPL1, TTLL1, GOLGA3, GNG10, VAT1L, TUBB, ZYX, LUZP1, HIRA, ZCCHC7, LCLAT1, CD2BP2, BICDL1, TTC9C, AP3M1, RNF215, RNF19A, ZNF646, TEX14, ANKRD17, MOB1A,
NKAPD1, ATPSCKMT, UPRT, SCYL3, TUBG2, PPIL6, SYS1, TAF1A, PRRX2, H6PD, AGRN, LMTK3, PHLDB3, SPSB3, GPX7, STRAP, FURIN, MISFA, SLCO4A1, RAB32, ZNF772, PRRG4, CENPB, ARMC5, DMPK,
SYCE2, ZNF672, PCYOX1L, SLC26A11, SELENBP1, AK9, TRIM13, GPR108, CHDH, TCEAL3, LRRC4B, PCYT1B, C1orf198, TBXAS1, SMN2, SLITRK5, DENND1C, RAB9B, PIEZO1, ZNF200, GNB3, TYSND1, EHD2, CBFB, SNAPC3,
SH3BGRL, PLEKHH2, PEX19, NABP2, ENOX2, RABGAP1L, ZNF275, NKIRAS1, PMEL, PTPRF, KCTD9, BORCS8, TBC1D17, SLC30A1, ZNF185, VASH1, THAP7, ATOSA, TRO, CRTC3, HEG1, FILIP1, RAB26, NAXD, TNFRSF10C,
PRKX, FBXL3, KHK, CCAR1, EIF2AK2, RCC1, TMEM267, MRPL41, EIF3M, USP22
